# CPC009 HEPG2 6H-BRD-A17718497-10.0

Organism: Homo sapiens
Source: Enrichr library LINCS L1000 Chem Pert
Set type: genes differentially expressed after treatment with a drug or compound
Resource: https://clue.io/

Up-regulated or higher (26):
NR0B1, FOXF1, OXA1L, PRELP, ACSBG1, EXO5, SMC1A, DPM2, LAP3, SH3BP5, SLC5A6, ATRAID, CFH, CA14, NR0B2, JPT2, COPZ2, BNC2, UTP14A, KIF5C, ADCYAP1, CARMIL1, HTR5A, HDGFL3, NOSIP,
ACD

Down-regulated or lower (39):
ADD3, ARHGAP11A, ARID1A, ASGR1, ASMT, ATP6V0E1, BABAM2, BAD, BAX, BSPRY, CCDC25, CD47, CD7, CEBPB, CENPC, CHEK2, CNOT8, CYB5B, DDB2, DHRS2, EGFR, EML3, FAT1, HFE, HSPH1,
IFI44L, ISL1, KPLCE, MELK, NRTN, PCK2, PLXNA1, RAB27A, RFPL2, RPL18, SIKE1, TFDP1, TUBB6, ZSCAN18
